Gene list: CPC006 HCC515 6H-BRD-K94325918-10.0
Species: Homo sapiens
Database: Enrichr library LINCS L1000 Chem Pert
Set type: genes differentially expressed after treatment with a drug or compound
Resource: https://clue.io/

Up-regulated or higher (32):
ADCY2 ALDOB ARHGAP28 ARID4B ASRGL1 ATP9A BCKDK BRCA2 BSPRY C5 CCHCR1 CCL25 CD84 CD86 CD8A CHI3L1 CORIN CPSF6 CREB3L1 CRLF2 DNASE1L1 HDAC6 HNF4G HNRNPM HSD17B11
IFNA2 PTK2B SH3BP5 SLC27A3 TMCO1 UTP14A XPO7

Down-regulated or lower (46):
AJAP1, AK2, AKAP13, ARHGEF18, ATF7IP, BBIP1, BMAL1, BTD, C2CD2L, CAPN9, CBLB, CD164, CD84, CDC14A, CDC14B, CLN3, COCH, COL4A3, COPS7B, COPS8, COX7B, COX7C, CUL4B, DICER1, DTX2,
ENPP1, FGFR4, GATA1, GJD2, H2BC8, IGHM, IQCH, ITCH, ITIH4, NALF2, NAV2, NPR1, NR4A2, NRIP3, PPID, PPP2R5D, PTPRJ, SEC22B, ULK2, XK, ZNF83
